Organism: Mus musculus
Source: Enrichr library RNAseq Automatic GEO Signatures Mouse
Set type: genes differentially expressed between conditions of a GEO RNA-seq study

Up-regulated or higher (250):
9030619P08Rik, A1bg, Abcc3, Abcd2, Abhd2, Acnat2, Acot4, Acss3, Adh1, Afmid, Agt, Agtr1a, Ahr, Akr1c20, Alb, Aldh1b1, Aldh3b3, Ank, Ankrd55, Anxa11, Apol9b, Ar, Por, Arrdc4, Atp6v0d2,
BC021614, BC089597, Bche, Bltp3b, Bmper, Brca2, C030005K15Rik, C3, Camk1d, Casp6, Cbr1, Cc2d2a, Ccnd1, Cd1d1, Cdo1, Cdx4, Cers6, Ces1b, Ces1c, Chic1, Clasp2, Col14a1, Colec10, Corin, Creb5,
Cth, Ctsc, Cux2, Cyp17a1, Cyp2a22, Cyp2a4, Cyp2b10, Cyp2b13, Cyp2b9, Cyp2c37, Cyp2c38, Cyp2c39, Cyp2c40, Cyp2c50, Cyp2c54, Cyp2c68, Cyp2c69, Cyp2g1, Cyp39a1, Cyp3a41a, Cyp3a41b, Cyp3a44, Cyp3a63-ps, Cyp4a10, Cyp7a1,
Dapk1, Dcxr, Ddx3x, Dglucy, Dhrs7, Dhrs7l, Dmd, Dsg2, Dusp6, Dynlt3, Eif2s3x, Emp2, Enpep, Esr1, Evc, Evc2, Fam13a, Fam169b, Fmo1, Fmo2, Fmo3, Fmo4, Fut1, Gabra3, Gamt,
Gas6, Gins2, Gm26992, Gm29920, Gm44245, Gnpda1, Got1, Grn, Gstt1, Gstt3, Hamp, Hamp2, Hao2, Hexb, Homer2, Hsd3b1, Hycc1, Idh2, Ifit3, Igfals, Irf5, Itih2, Kdm6a, Klb, Klhl13,
Lect2, Lhpp, Lifr, Limd2, Lipc, Lipg, Lratd2, Lrtm1, Man2b2, Maob, Map4k4, Mat1a, Mbl2, Mgmt, Mgst3, Mmd, Mme, Mmp14, Mmrn2, Mpc1, Mpc2, Mt1, Mt2, Mup-ps10, Nav2,
Nipal1, Npc2, Nqo1, Nr1i3, Nt5e, Ntrk2, Oat, Orm3, P2ry4, Papss2, Pcp4l1, Pde4b, Pgap1, Pitpnc1, Plpp3, Pon1, Prkca, Prlr, Prom2, Prox1, Qdpr, Rasa3, Rbp1, Rdh16, Rdh9,
Rgn, Rida, Rnf170, Rnf170-ps, RP23-41B18.5, Rsph4a, Rtn4, Sall1, Sardh, Sdc1, Sdr42e1, Selenbp1, Serpina6, Serpinb8, Sgk3, Slc13a3, Slc15a4, Slc16a5, Slc16a7, Slc17a4, Slc1a2, Slc22a26, Slc22a27, Slc22a29, Slc25a51,
Slc29a1, Slc3a2, Slc47a1, Slc4a4, Slc6a12, Slco1a4, Sod3, Sparcl1, Spp2, Sqor, Srgap2, St3gal4, Stambpl1, Stim1, Sult1a1, Sult1d1, Sult2a1, Sult2a2, Sult2a4, Sult2a5, Sult2a6, Sytl5, Taok3, Tcn2, Tead1,
Tenm3, Tet2, Tex13b, Tm6sf2, Tomm40l, Tox, Trim12c, Trim24, Ttc36, Ttc38, Ttc39b, Tut4, Ugcg, Ugt1a1, Ugt1a5, Ugt2b37, Upp2, Utp14b, Vldlr, Vnn3, Zbed4-ps2, Zfp113, Zfp292, Zfp395, Zwint

Down-regulated or lower (250):
Acox2, Ttc39c, Nudt7, Cyp2c29, C6, Serp1, Keg1, Dnajb11, Phyh, Kpna1, Hsd3b2, Lrig1, Hp, Spon2, Fam222a, Celsr1, AI182371, Mup8, Scara5, Pals2, Adgrv1, Clu, Hyou1, Vcl, Atxn1,
Gfra1, Slc25a33, Lama3, Elovl3, Cyp26b1, Capn8, Acsl4, Zyg11a, Gm20121, Gbf1, Mup2, Slc15a5, Acsf2, Hsd3b5, Cyp4a12b, Mup9, Slc22a28, Dipk2a, Selenbp2, Cyp7b1, Serpina1e, Gucd1, Zfand4, Ugt2b35, C8b,
Serpina1a, Fgg, Col27a1, Tmc7, Amacr, C8a, Gna12, Cyp4a32, Gm10053, Mup17, Fam171b, Slc35e3, Nox4, Cul2, Uba5, Acsm3, Il1r1, Snx29, Kdm5d, Adh4, Ikbkg, Kmo, Pnpla7, Gstp1, Zbtb20,
Znrf2, Mup-ps19, Hc, Nat8f2, Abhd5, Mup16, Tnk2, Insc, Hspa1b, Cyp21a1, Mup20, Osgin1, Ephx2, Fmo5, Srpra, Slc22a7, Mcm10, Bcl6, Zfp445, Cyp2c70, Gtf2ird1, Usp10, Gm16363, Xbp1, Dpagt1,
Gm4631, Ugdh, Eif2s3y, Alpl, Tcaim, Obp2a, Alas2, Nckap1, C4bp, Tdo2, Egfr, Lactb2, Gm8893, Slc11a2, Zbtb7c, Sec22b, Ces3b, Plcb1, Ahcyl2, Ces3a, Gde1, Ephx1, Ces4a, Bet1, Adh6-ps1,
Gm14403, Trip4, Dpy19l3, Oplah, Zfp141, Cyp26a1, Mup14, Cyp2c67, Serpina9, Fga, Mup1, Gale, Cdh1, Ces1e, Gm14421, Mug3-ps, Ddx3y, Etfbkmt, Gm18635, Serpina3c, Arl6ip1, Atp8b1, Ugt2b1, Aox3, Plekha1,
Pla2g6, Apoa1, Grhpr, H2-D1, Glo1, Mup11, Mgst1, Ubqln1, Gclc, Ldah, Serpina7, Gm15280, Cyp4a12a, Sel1l3, Mup5, Tpmt, Ces2c, Scp2, Mug1, Dpy19l1, Zfp970, Cspg5, Adgrf1, Lrg1, Vmp1,
Nuggc, Ssr1, Ldhd, Nlrp12, C4b, Ugt2b38, Mal2, Eps8l2, Insig2, Slco1a1, Mup13, Orm1, Cyp4v3, Ugt2b5, Acsl1, Hspa13, Comt, Etnk1, Csad, Chdh, Sdr9c7, Gbe1, Slc22a30, Glyat, Hsd17b11,
Serinc2, Gm14410, Mup3, Mup10, Zfp966, Cyp2f2, Zkscan3, 1700066M21Rik, Saa1, Saa4, H6pd, Aadat, Retsat, Abcb10, Slc41a2, Mup21, Tspan33, Mup7, Cyp2u1, Serpina1d, Mn1, Cyp2d9, Pdilt, Them4, Xiap,
Cmah, Cmtm6, Rbbp4, Mup18, Fgb, Nat8f5, Uty, Enpp3, Abcg2, Slc39a4, Carmil1, Ak4, Chpt1, Hao1, Cyp2c53-ps, Mup12, Srd5a1, Prpsap1, Slc35b1, Mup-ps15, Ero1b, Aox1, Slc35d1, C9, Lap3

Gene set: Cgh Liver Rrna-Depleted G137 G138 GSE98585 3
Study: GSE98585
